Organism: Homo sapiens
Source: Enrichr library LINCS L1000 Chem Pert
Set type: genes differentially expressed after treatment with a drug or compound
Resource: https://clue.io/

Up-regulated or higher (100):
LIPA, OR2B2, ATXN2L, KAT8, AKAP13, ART1, KIF18B, SYK, MYCBP2, CD24, PDGFRL, EHD1, ESR1, CD4, BTF3P11, COPZ2, CYLD, GABBR2, KDM4A, ZNF329, DHRS7, DTL, ABLIM1, CXCR5, ANXA11,
TAPBPL, ITM2B, ZNF132, IMPDH1, DDX28, CHPF2, KAZN, ITCH, AKR1C3, NOSIP, ATF1, GTF2H2B, ARHGAP12, PKP3, AGO2, PPFIBP2, LILRB3, CDC20, ATP11B, KCNMA1, PLPBP, ID4, PRPF18, APC, DLEC1,
HUNK, CDC40, ARID5B, JUN, INTS9, HNRNPH3, HUS1, APRT, SSBP2, CLDN7, NOS3, GNAI3, NR4A3, CYBB, ST8SIA3, CARS2, TUBB6, ASGR1, SLC27A3, ATP2B3, CFH, HTR5A, GUCA1A, CARMIL1, ITGB5,
ZWINT, CHL1, HNRNPA3, UBQLN2, CDK13, COIL, LMO4, GNG5, ATXN10, HSPG2, FBXL6, ANO10, CCR9, FN1, NCR1, DKFZP434A062, TCF3, CEP76, PPIA, ANK2, KIR3DL1, HMBS, PHKB, LIN7A, CLN8

Down-regulated or lower (77):
- FPGS (folylpolyglutamate synthase)
- CDT1 (chromatin licensing and DNA replication factor 1)
- RBMS1 (RNA binding motif single stranded interacting protein 1)
- SLC3A2 (solute carrier family 3 member 2)
- GPI (glucose-6-phosphate isomerase)
- C2 (complement C2)
- NOP14-AS1 (NOP14 antisense RNA 1)
- PLK1 (polo like kinase 1)
- ASPH (aspartate beta-hydroxylase)
- LOC100499177
- HSPB1 (heat shock protein family B (small) member 1)
- BNC2 (basonuclin zinc finger protein 2)
- ATF7IP (activating transcription factor 7 interacting protein)
- LOC644450
- DNAJC9 (DnaJ heat shock protein family (Hsp40) member C9)
- ZNHIT6 (zinc finger HIT-type containing 6)
- ARHGAP25 (Rho GTPase activating protein 25)
- HCG4B (HLA complex group 4B)
- CD81 (CD81 molecule)
- DLGAP4 (DLG associated protein 4)
- FOXF1 (forkhead box F1)
- EMC8 (ER membrane protein complex subunit 8)
- EGR1 (early growth response 1)
- LIMCH1 (LIM and calponin homology domains 1)
- LYRM9 (LYR motif containing 9)
- B3GALT1 (beta-1,3-galactosyltransferase 1)
- ATXN7L1 (ataxin 7 like 1)
- BAHD1 (bromo adjacent homology domain containing 1)
- AURKB (aurora kinase B)
- COX5A (cytochrome c oxidase subunit 5A)
- LPAR2 (lysophosphatidic acid receptor 2)
- CSNK1E (casein kinase 1 epsilon)
- SMARCC1 (SWI/SNF related BAF chromatin remodeling complex subunit C1)
- CRIM1 (cysteine rich transmembrane BMP regulator 1)
- PECR (peroxisomal trans-2-enoyl-CoA reductase)
- DAXX (death domain associated protein)
- CENPE (centromere protein E)
- DEFB1 (defensin beta 1)
- IKBKE (inhibitor of nuclear factor kappa B kinase subunit epsilon)
- LYRM1 (LYR motif containing 1)
- CDKL5 (cyclin dependent kinase like 5)
- ARPP19 (cAMP regulated phosphoprotein 19)
- CAMK2B (calcium/calmodulin dependent protein kinase II beta)
- MROH9 (maestro heat like repeat family member 9)
- CNNM3 (cyclin and CBS domain divalent metal cation transport mediator 3)
- BPESC1 (blepharophimosis, epicanthus inversus and ptosis candidate 1)
- IGSF3 (immunoglobulin superfamily member 3)
- CYP2D6 (cytochrome P450 family 2 subfamily D member 6 (gene/pseudogene))
- AP3S2 (adaptor related protein complex 3 subunit sigma 2)
- ZNF79 (zinc finger protein 79)
- ZC2HC1C (zinc finger C2HC-type containing 1C)
- ANK3 (ankyrin 3)
- ZNHIT2 (zinc finger HIT-type containing 2)
- EIF2B3 (eukaryotic translation initiation factor 2B subunit gamma)
- SMNDC1 (survival motor neuron domain containing 1)
- LLPH (LLP homolog, long-term synaptic facilitation factor)
- CDH2 (cadherin 2)
- GATA3 (GATA binding protein 3)
- CD8A (CD8 subunit alpha)
- ILK (integrin linked kinase)
- ZNF783 (zinc finger protein 783)
- ABCD3 (ATP binding cassette subfamily D member 3)
- PPP1R14B (protein phosphatase 1 regulatory inhibitor subunit 14B)
- CTSE (cathepsin E)
- NIBAN1 (niban apoptosis regulator 1)
- C2CD2 (C2 calcium dependent domain containing 2)
- RECK (reversion inducing cysteine rich protein with kazal motifs)
- MBD2 (methyl-CpG binding domain protein 2)
- C1QL1 (complement C1q like 1)
- QTGAL (queuosine-tRNA galactosyltransferase)
- GUK1 (guanylate kinase 1)
- SLITRK2 (SLIT and NTRK like family member 2)
- ATP6V0E1 (ATPase H+ transporting V0 subunit e1)
- ASB4 (ankyrin repeat and SOCS box containing 4)
- CEP135 (centrosomal protein 135)
- CHRNG (cholinergic receptor nicotinic gamma subunit)
- IKBKB (inhibitor of nuclear factor kappa B kinase subunit beta)

Set: CPC006 NOMO1 6H-BRD-A36630025-0.35
